# CPC006 NOMO1 6H-vorinostat-11.1

Organism: Homo sapiens
Source: Enrichr library LINCS L1000 Chem Pert
Set type: genes differentially expressed after treatment with a drug or compound
Resource: https://clue.io/

Up-regulated or higher (132):
ABR, ACAA2, ACSBG1, ACTL7A, ADCY9, AGPAT3, AGPAT4, AKAP9, ALDH7A1, AMDHD2, ANAPC5, ANKRA2, ANKRD34C, ANXA2P1, ANXA2P2, ARHGAP28, ARHGEF18, ARL4C, ARSD, ASMTL, ATXN2L, AURKA, BABAM2, BAP1, BIRC2,
C6orf120, CA12, CANX, CAPG, CAPN9, CAT, CBX8, CCDC40, CCKBR, CCNA1, CCNB2, CCR9, CDK10, CDK13, CDKN2A, CDO1, CEP68, CEP85, CLCA2, CLU, CMA1, COL18A1, COL4A3, COLGALT2, COPE,
COPS7B, COPS8, COPZ2, CPNE6, CPOX, CTNNA1, CYBB, CYP2E1, DCP1A, DLEC1, DRD1, DTX2, ECEL1, ENDOU, ENSA, EPS15L1, ERBB3, ESYT1, FAM117A, FASTKD5, FERMT2, FRZB, FTH1, FYN, FZD7,
FZR1, GADD45A, GCLC, GHR, GNAI3, GTF2H3, GTSE1, H2BC8, HADHA, HNF4A, HS3ST3A1, IFT122, IGHM, IL17RC, ITCH, ITPR2, KAZALD1, KAZN, KDM4C, KEAP1, LIMCH1, MAP2K2, MAP3K4, MEIS3P1, MELK,
MIA2, MLLT11, MTERF3, MTF2, MTMR7, NBR1, NCR3, NUDCD3, PCBD1, PLS1, POGLUT2, PPP1CC, PPP6R1, PTMA, PYCR3, PYROXD1, RETREG2, RIPOR1, SDHAF3, SKIC8, SORBS3, TADA3, TAFAZZIN, TBX10, TCP10L3,
TEDC2, TJP1, TLCD3A, WASHC4, WWC2, ZNF91, ZSCAN32

Down-regulated or lower (101):
- ACSL5 (acyl-CoA synthetase long chain family member 5)
- ADD3 (adducin 3)
- ADGRB1 (adhesion G protein-coupled receptor B1)
- AIMP2 (aminoacyl tRNA synthetase complex interacting multifunctional protein 2)
- ALMS1 (ALMS1 centrosome and basal body associated protein)
- ALX3 (ALX homeobox 3)
- AMPD2 (adenosine monophosphate deaminase 2)
- AOAH (acyloxyacyl hydrolase)
- ARHGAP25 (Rho GTPase activating protein 25)
- ARID5B (AT-rich interaction domain 5B)
- ARL6IP4 (ARF like GTPase 6 interacting protein 4)
- ASB9 (ankyrin repeat and SOCS box containing 9)
- ASGR1 (asialoglycoprotein receptor 1)
- ATG12 (autophagy related 12)
- ATP6V0E1 (ATPase H+ transporting V0 subunit e1)
- BAHD1 (bromo adjacent homology domain containing 1)
- BCR (BCR activator of RhoGEF and GTPase)
- BLK (BLK proto-oncogene, Src family tyrosine kinase)
- CALML3 (calmodulin like 3)
- CAMSAP1 (calmodulin regulated spectrin associated protein 1)
- CAPN1 (calpain 1)
- CASP3 (caspase 3)
- CCDC81 (coiled-coil domain containing 81)
- CD24 (CD24 molecule)
- CD7 (CD7 molecule)
- CHD3 (chromodomain helicase DNA binding protein 3)
- CISD1 (CDGSH iron sulfur domain 1)
- CNOT8 (CCR4-NOT transcription complex subunit 8)
- CSNK2A1 (casein kinase 2 alpha 1)
- CTRL (chymotrypsin like)
- CYTH1 (cytohesin 1)
- DAXX (death domain associated protein)
- DDX3X (DEAD-box helicase 3 X-linked)
- DGCR6L (DiGeorge syndrome critical region gene 6 like)
- DMAC2L (distal membrane arm assembly component 2 like)
- DMP1 (dentin matrix acidic phosphoprotein 1)
- DNAH17 (dynein axonemal heavy chain 17)
- DNAJC4 (DnaJ heat shock protein family (Hsp40) member C4)
- DNASE1L1 (deoxyribonuclease 1 like 1)
- DOCK6 (dedicator of cytokinesis 6)
- DPYD (dihydropyrimidine dehydrogenase)
- DRAM1 (DNA damage regulated autophagy modulator 1)
- DSP (desmoplakin)
- DTX3 (deltex E3 ubiquitin ligase 3)
- DYNLT3 (dynein light chain Tctex-type 3)
- EFCAB14 (EF-hand calcium binding domain 14)
- ELAC1 (elaC ribonuclease Z 1)
- ELK4 (ETS transcription factor ELK4)
- EPS15 (epidermal growth factor receptor pathway substrate 15)
- FAM13A (family with sequence similarity 13 member A)
- FEV (FEV transcription factor, ETS family member)
- FGA (fibrinogen alpha chain)
- FPR3 (formyl peptide receptor 3)
- GATA3 (GATA binding protein 3)
- GPRASP3 (G protein-coupled receptor associated sorting protein family member 3)
- GZMB (granzyme B)
- H3C8 (H3 clustered histone 8)
- HCG4B (HLA complex group 4B)
- HSD17B11 (hydroxysteroid 17-beta dehydrogenase 11)
- HUWE1 (HECT, UBA and WWE domain containing E3 ubiquitin protein ligase 1)
- IFI44L (interferon induced protein 44 like)
- INHBA (inhibin subunit beta A)
- INPP5B (inositol polyphosphate-5-phosphatase B)
- JMJD6 (jumonji domain containing 6, arginine demethylase and lysine hydroxylase)
- KAT7 (lysine acetyltransferase 7)
- KRTAP2-4 (keratin associated protein 2-4)
- LOC100499177
- LYRM1 (LYR motif containing 1)
- MAOA (monoamine oxidase A)
- MAU2 (MAU2 sister chromatid cohesion factor)
- NALF2 (NALCN channel auxiliary factor 2)
- NOC2L (NOC2 like nucleolar associated transcriptional repressor)
- NPBWR2 (neuropeptides B and W receptor 2)
- NRL (neural retina leucine zipper)
- NUSAP1 (nucleolar and spindle associated protein 1)
- PAK6 (p21 (RAC1) activated kinase 6)
- PCM1 (pericentriolar material 1)
- PIK3C3 (phosphatidylinositol 3-kinase catalytic subunit type 3)
- PPP1R13L (protein phosphatase 1 regulatory subunit 13 like)
- PRB1 (proline rich protein BstNI subfamily 1)
- PRDX6 (peroxiredoxin 6)
- PRY (PTPN13 like Y-linked)
- PSMB1 (proteasome 20S subunit beta 1)
- RAD9A (RAD9 checkpoint clamp component A)
- RFX5 (regulatory factor X5)
- RPAP1 (RNA polymerase II associated protein 1)
- SLC25A16 (solute carrier family 25 member 16)
- SMARCC1 (SWI/SNF related BAF chromatin remodeling complex subunit C1)
- SMNDC1 (survival motor neuron domain containing 1)
- SNHG20 (small nucleolar RNA host gene 20)
- ST7 (suppression of tumorigenicity 7)
- STAT5B (signal transducer and activator of transcription 5B)
- TIMP3 (TIMP metallopeptidase inhibitor 3)
- TLE6 (TLE family member 6, subcortical maternal complex member)
- TRMT5 (tRNA methyltransferase 5)
- TUBB6 (tubulin beta 6 class V)
- UBE3C (ubiquitin protein ligase E3C)
- VPS26C (VPS26 endosomal protein sorting factor C)
- WNT6 (Wnt family member 6)
- XBP1 (X-box binding protein 1)
- ZNF33B (zinc finger protein 33B)
